# glycopyrronium bromide-3687

Organism: Homo sapiens
Source: Enrichr library Old CMAP
Set type: genes differentially expressed after treatment with a drug or compound
Resource: http://www.broadinstitute.org/cmap/

Up-regulated or higher (100):
TP53I11 CD82 ANGPTL2 CDO1 HAAO ICOSLG DOP1A IBA57 CTAGE1 LCAT HRG MON2 ANK1 B9D1 IL21R ZNF609 CLTC RASAL1 CNGB3 RNASE2 TNFRSF25 RANBP3 CD40 TNS1 STAT4
TNPO2 FGFR4 FBXL18 WDR55 SLC66A1 ITGA7 VCL MCF2L CYP3A5 SIX3 EXOG BLVRA SIGLEC8 HCFC1 BET1L HOXB7 TSC22D3 H3C8 MPPE1 ZNF771 RRAGD KLHL18 RNGTT DYNC1LI2 KIR2DS1
PPP1R14D NXPH3 GTPBP1 MEGF9 PCDHGA10 NPY APOA2 AGFG2 BCL6 SDHB STAT6 PCDHB13 HOXA6 PIP5K1A CAMSAP1 HLA-DPB1 DPY19L1 HTR7 ARNT BLZF1 GRK4 RNF19A BAAT SLC1A6 N4BP1
HNF1A SLC9A7 ZMIZ2 HSF2 CREBZF POM121L2 DHRS12 XRCC6 HTR1F HR NLRP3 GPR20 ATP6V0A4 FOSL2 ELL CLIC3 ADM2 ZXDB ASH1L KCNJ5 PRR7 FGF1 PDE2A ALDH1A2 MRPL20

Down-regulated or lower (100):
- ACADSB (acyl-CoA dehydrogenase short/branched chain)
- ACYP1 (acylphosphatase 1)
- ADAP2 (ArfGAP with dual PH domains 2)
- ADCY6 (adenylate cyclase 6)
- ADGRE2 (adhesion G protein-coupled receptor E2)
- AEN (apoptosis enhancing nuclease)
- AGMAT (agmatinase (putative))
- AKR1B1 (aldo-keto reductase family 1 member B)
- ALG12 (ALG12 alpha-1,6-mannosyltransferase)
- ALPK3 (alpha kinase 3)
- ASAP3 (ArfGAP with SH3 domain, ankyrin repeat and PH domain 3)
- BTBD8 (BTB domain containing 8)
- C1orf159 (chromosome 1 open reading frame 159)
- CDHR2 (cadherin related family member 2)
- CHKB (choline kinase beta)
- CINP (cyclin dependent kinase 2 interacting protein)
- CLDN11 (claudin 11)
- CLEC4E (C-type lectin domain family 4 member E)
- CLTCL1 (clathrin heavy chain like 1)
- CORO1A (coronin 1A)
- CORO2B (coronin 2B)
- CPZ (carboxypeptidase Z)
- CST4 (cystatin S)
- CUZD1 (CUB and zona pellucida like domains 1)
- CYP26B1 (cytochrome P450 family 26 subfamily B member 1)
- DBNDD1 (dysbindin domain containing 1)
- DNAJA4 (DnaJ heat shock protein family (Hsp40) member A4)
- DOLPP1 (dolichyldiphosphatase 1)
- DSCAM (DS cell adhesion molecule)
- ELSPBP1 (epididymal sperm binding protein 1)
- EPHA4 (EPH receptor A4)
- ERAP2 (endoplasmic reticulum aminopeptidase 2)
- EXD3 (exonuclease 3'-5' domain containing 3)
- FLVCR2 (FLVCR choline and putative heme transporter 2)
- FOXC1 (forkhead box C1)
- GAN (gigaxonin)
- GJA8 (gap junction protein alpha 8)
- GNG4 (G protein subunit gamma 4)
- GPR19 (G protein-coupled receptor 19)
- GTF2H2B (general transcription factor IIH subunit 2B (pseudogene))
- H1-6 (H1.6 linker histone, cluster member)
- H3C3 (H3 clustered histone 3)
- HOXC11 (homeobox C11)
- IFI6 (interferon alpha inducible protein 6)
- IL33 (interleukin 33)
- IREB2 (iron responsive element binding protein 2)
- IRF2BP1 (interferon regulatory factor 2 binding protein 1)
- ITIH2 (inter-alpha-trypsin inhibitor heavy chain 2)
- ITPKA (inositol-trisphosphate 3-kinase A)
- KRT9 (keratin 9)
- LAX1 (lymphocyte transmembrane adaptor 1)
- LIME1 (Lck interacting transmembrane adaptor 1)
- LOC51152
- LOC80054
- LRRC61 (leucine rich repeat containing 61)
- MAGEA5P (MAGE family member A5, pseudogene)
- MAGEF1 (MAGE family member F1)
- MBNL3 (muscleblind like splicing regulator 3)
- MEFV (MEFV innate immunity regulator, pyrin)
- MTG1 (mitochondrial ribosome associated GTPase 1)
- NAA16 (N-alpha-acetyltransferase 16, NatA auxiliary subunit)
- NIPAL2 (NIPA like domain containing 2)
- NKX3-2 (NK3 homeobox 2)
- NPHP1 (nephrocystin 1)
- NRTN (neurturin)
- NT5C (5', 3'-nucleotidase, cytosolic)
- OR1D2 (olfactory receptor family 1 subfamily D member 2)
- OSGIN1 (oxidative stress induced growth inhibitor 1)
- PDZK1 (PDZ domain containing 1)
- PLD3 (phospholipase D family member 3)
- PLEKHB1 (pleckstrin homology domain containing B1)
- PRAMEF11 (PRAME family member 11)
- PRF1 (perforin 1)
- RABL6 (RAB, member RAS oncogene family like 6)
- RGCC (regulator of cell cycle)
- RHOBTB2 (Rho related BTB domain containing 2)
- RPGRIP1L (RPGRIP1 like)
- RPL13P5 (ribosomal protein L13 pseudogene 5)
- RSPH14 (radial spoke head 14 homolog)
- SCAMP5 (secretory carrier membrane protein 5)
- SLC17A5 (solute carrier family 17 member 5)
- SLN (sarcolipin)
- SP140L (SP140 like nuclear body protein)
- SYCE1L (synaptonemal complex central element protein 1 like)
- SYNGR3 (synaptogyrin 3)
- TAB1 (TGF-beta activated kinase 1 (MAP3K7) binding protein 1)
- TBKBP1 (TBK1 binding protein 1)
- THAP7 (THAP domain containing 7)
- TMEM212 (transmembrane protein 212)
- TOPORS (TOP1 binding arginine/serine rich protein, E3 ubiquitin ligase)
- TOR4A (torsin family 4 member A)
- TUBA3C (tubulin alpha 3c)
- WNT7A (Wnt family member 7A)
- ZFHX3 (zinc finger homeobox 3)
- ZMAT5 (zinc finger matrin-type 5)
- ZNF214 (zinc finger protein 214)
- ZNF230 (zinc finger protein 230)
- ZNF41 (zinc finger protein 41)
- ZNF639 (zinc finger protein 639)
- ZNF862 (zinc finger protein 862)
